Fusidic acid_LS 180
Homo sapiens, Harmonizome dataset Tahoe Therapeutics Tahoe 100M Perturbation Atlas

Fusidic acid perturbation in LS 180 cell line (Tahoe Therapeutics)

Set type: drug perturbation
Association: gene-drug perturbation associations by differential expression of gene following drug perturbation
Measurement: gene expression by RNA-seq

Increased expression (100):
- FAT1 (FAT atypical cadherin 1)
- CEMIP (cell migration inducing hyaluronidase 1)
- LMO7 (LIM domain 7)
- ASPH (aspartate beta-hydroxylase)
- MYO1E (myosin IE)
- CD55 (CD55 molecule (Cromer blood group))
- HSPA5 (heat shock protein family A (Hsp70) member 5)
- MACF1 (microtubule actin crosslinking factor 1)
- SPTBN1 (spectrin beta, non-erythrocytic 1)
- HNRNPA2B1 (heterogeneous nuclear ribonucleoprotein A2/B1)
- ONECUT3 (one cut homeobox 3)
- MUC13 (mucin 13, cell surface associated)
- NEBL (nebulette)
- KLF5 (KLF transcription factor 5)
- EXT1 (exostosin glycosyltransferase 1)
- MYH9 (myosin heavy chain 9)
- HSP90AA1 (heat shock protein 90 alpha family class A member 1)
- DSPP (dentin sialophosphoprotein)
- SLC12A2 (solute carrier family 12 member 2)
- EGFR (epidermal growth factor receptor)
- HSPA8 (heat shock protein family A (Hsp70) member 8)
- AREG (amphiregulin)
- USP53 (ubiquitin specific peptidase 53)
- RPS12 (ribosomal protein S12)
- CEMIP2 (cell migration inducing hyaluronidase 2)
- SPTAN1 (spectrin alpha, non-erythrocytic 1)
- RPS3 (ribosomal protein S3)
- PDE10A (phosphodiesterase 10A)
- ENO1 (enolase 1)
- FNDC3B (fibronectin type III domain containing 3B)
- CALR (calreticulin)
- CTBP2 (C-terminal binding protein 2)
- SLC7A11 (solute carrier family 7 member 11)
- ITGA2 (integrin subunit alpha 2)
- PPP3CA (protein phosphatase 3 catalytic subunit alpha)
- GMDS (GDP-mannose 4,6-dehydratase)
- HIVEP2 (HIVEP zinc finger 2)
- SLC38A2 (solute carrier family 38 member 2)
- PDLIM5 (PDZ and LIM domain 5)
- EEF1A1 (eukaryotic translation elongation factor 1 alpha 1)
- PRELID2 (PRELI domain containing 2)
- PKM (pyruvate kinase M1/2)
- SEL1L (SEL1L adaptor subunit of SYVN1 ubiquitin ligase)
- MPRIP (myosin phosphatase Rho interacting protein)
- VCL (vinculin)
- TBC1D8 (TBC1 domain family member 8)
- DNAJC1 (DnaJ heat shock protein family (Hsp40) member C1)
- SRRM2 (serine/arginine repetitive matrix 2)
- POF1B (POF1B actin binding protein)
- ATP2B1 (ATPase plasma membrane Ca2+ transporting 1)
- PDIA4 (protein disulfide isomerase family A member 4)
- DUSP16 (dual specificity phosphatase 16)
- LGR4 (leucine rich repeat containing G protein-coupled receptor 4)
- CEACAM5 (CEA cell adhesion molecule 5)
- PRG2 (proteoglycan 2, pro eosinophil major basic protein)
- MCL1 (MCL1 apoptosis regulator, BCL2 family member)
- PLEC (plectin)
- FHIT (fragile histidine triad diadenosine triphosphatase)
- VMP1 (vacuole membrane protein 1)
- MT2A (metallothionein 2A)
- NFAT5 (nuclear factor of activated T cells 5)
- DYNC1H1 (dynein cytoplasmic 1 heavy chain 1)
- MICAL2 (microtubule associated monooxygenase, calponin and LIM domain containing 2)
- SNTB1 (syntrophin beta 1)
- SOX9 (SRY-box transcription factor 9)
- DUSP4 (dual specificity phosphatase 4)
- SLCO1B3 (solute carrier organic anion transporter family member 1B3)
- SLCO1B3-SLCO1B7 (SLCO1B3-SLCO1B7 readthrough)
- ARL15 (ARF like GTPase 15)
- B4GALNT3 (beta-1,4-N-acetyl-galactosaminyltransferase 3)
- SLC2A1 (solute carrier family 2 member 1)
- YWHAE (tyrosine 3-monooxygenase/tryptophan 5-monooxygenase activation protein epsilon)
- ITPRID2 (ITPR interacting domain containing 2)
- RPS2 (ribosomal protein S2)
- EREG (epiregulin)
- CD44 (CD44 molecule (IN blood group))
- MBNL1 (muscleblind like splicing regulator 1)
- DCBLD2 (discoidin, CUB and LCCL domain containing 2)
- SMYD3 (SET and MYND domain containing 3)
- TNRC18 (trinucleotide repeat containing 18)
- MED13 (mediator complex subunit 13)
- H1-0 (H1.0 linker histone)
- ADARB1 (adenosine deaminase RNA specific B1)
- WWOX (WW domain containing oxidoreductase)
- STT3B (STT3 oligosaccharyltransferase complex catalytic subunit B)
- ARHGAP42 (Rho GTPase activating protein 42)
- TCF7L2 (transcription factor 7 like 2)
- TACC2 (transforming acidic coiled-coil containing protein 2)
- OGT (O-linked N-acetylglucosamine (GlcNAc) transferase)
- DPY19L1 (dpy-19 like C-mannosyltransferase 1)
- SATB2 (SATB homeobox 2)
- CYP3A5 (cytochrome P450 family 3 subfamily A member 5)
- CMIP (c-Maf inducing protein)
- PLAUR (plasminogen activator, urokinase receptor)
- TPM3 (tropomyosin 3)
- ADGRV1 (adhesion G protein-coupled receptor V1)
- JARID2 (jumonji and AT-rich interaction domain containing 2)
- CATSPERB (catsper channel auxiliary subunit beta)
- CRIM1 (cysteine rich transmembrane BMP regulator 1)
- OSBPL10 (oxysterol binding protein like 10)

Decreased expression (100):
- NPSR1 (neuropeptide S receptor 1)
- MUC6 (mucin 6, oligomeric mucus/gel-forming (gene/pseudogene))
- PTMA (prothymosin alpha)
- GAPDH (glyceraldehyde-3-phosphate dehydrogenase)
- MUC5AC (mucin 5AC, oligomeric mucus/gel-forming)
- ITGA6 (integrin subunit alpha 6)
- TMSB10 (thymosin beta 10)
- PABPC1 (poly(A) binding protein cytoplasmic 1)
- ANXA2 (annexin A2)
- GPHN (gephyrin)
- RPS6 (ribosomal protein S6)
- NALF1 (NALCN channel auxiliary factor 1)
- P4HA1 (prolyl 4-hydroxylase subunit alpha 1)
- AHNAK (AHNAK nucleoprotein)
- GCC2 (GRIP and coiled-coil domain containing 2)
- PIGR (polymeric immunoglobulin receptor)
- S100A6 (S100 calcium binding protein A6)
- EZR (ezrin)
- CALB1 (calbindin 1)
- SCD (stearoyl-CoA desaturase)
- ATP5F1B (ATP synthase F1 subunit beta)
- HSPD1 (heat shock protein family D (Hsp60) member 1)
- HMGA1 (high mobility group AT-hook 1)
- CCNY (cyclin Y)
- MUC17 (mucin 17, cell surface associated)
- EMP1 (epithelial membrane protein 1)
- KIF5B (kinesin family member 5B)
- TFF3 (trefoil factor 3)
- EPCAM (epithelial cell adhesion molecule)
- GOLGA4 (golgin A4)
- LOC112694756 (uncharaterized LOC112694756)
- FTH1 (ferritin heavy chain 1)
- LGALS3 (galectin 3)
- ACTG1 (actin gamma 1)
- LOC102724023 (glutamine amidotransferase class 1 domain containing 3B)
- BCAT1 (branched chain amino acid transaminase 1)
- PDIA3 (protein disulfide isomerase family A member 3)
- DSTN (destrin, actin depolymerizing factor)
- EEPD1 (endonuclease/exonuclease/phosphatase family domain containing 1)
- DEK (DEK proto-oncogene)
- FOS (Fos proto-oncogene, AP-1 transcription factor subunit)
- RHPN2 (rhophilin Rho GTPase binding protein 2)
- RTN4 (reticulon 4)
- SBF2 (SET binding factor 2)
- ANKRD28 (ankyrin repeat domain 28)
- TPM4 (tropomyosin 4)
- TXNIP (thioredoxin interacting protein)
- GREB1L (GREB1 like retinoic acid receptor coactivator)
- RPS25 (ribosomal protein S25)
- ALCAM (activated leukocyte cell adhesion molecule)
- RIN2 (Ras and Rab interactor 2)
- AGAP1 (ArfGAP with GTPase domain, ankyrin repeat and PH domain 1)
- SSH2 (slingshot protein phosphatase 2)
- HSD17B12 (hydroxysteroid 17-beta dehydrogenase 12)
- AGR2 (anterior gradient 2, protein disulphide isomerase family member)
- RPS8 (ribosomal protein S8)
- GNAS (GNAS complex locus)
- HSP90AB1 (heat shock protein 90 alpha family class B member 1)
- PPDPF (pancreatic progenitor cell differentiation and proliferation factor)
- SERPINE2 (serpin family E member 2)
- CACNB2 (calcium voltage-gated channel auxiliary subunit beta 2)
- NCOR1 (nuclear receptor corepressor 1)
- SREBF2 (sterol regulatory element binding transcription factor 2)
- PHLDA1 (pleckstrin homology like domain family A member 1)
- CCND1 (cyclin D1)
- UBE2R2 (ubiquitin conjugating enzyme E2 R2)
- DLG1 (discs large MAGUK scaffold protein 1)
- CDK6 (cyclin dependent kinase 6)
- ATP1B1 (ATPase Na+/K+ transporting subunit beta 1)
- KDM7A (lysine demethylase 7A)
- S100A10 (S100 calcium binding protein A10)
- TMEM135 (transmembrane protein 135)
- MAP3K2 (mitogen-activated protein kinase kinase kinase 2)
- WDR45B (WD repeat domain 45B)
- ITGB4 (integrin subunit beta 4)
- PLCB4 (phospholipase C beta 4)
- RAD21 (RAD21 cohesin complex component)
- RPS23 (ribosomal protein S23)
- GNAQ (G protein subunit alpha q)
- RPS16 (ribosomal protein S16)
- COBL (cordon-bleu WH2 repeat protein)
- KRT18 (keratin 18)
- CASK (calcium/calmodulin dependent serine protein kinase)
- NEDD9 (neural precursor cell expressed, developmentally down-regulated 9)
- SOX4 (SRY-box transcription factor 4)
- PTPRR (protein tyrosine phosphatase receptor type R)
- RPL13A (ribosomal protein L13a)
- PGK1 (phosphoglycerate kinase 1)
- LIMS1 (LIM zinc finger domain containing 1)
- INSIG1 (insulin induced gene 1)
- LGALS4 (galectin 4)
- RPLP1 (ribosomal protein lateral stalk subunit P1)
- MXI1 (MAX interactor 1, dimerization protein)
- PNISR (PNN interacting serine and arginine rich protein)
- ERC2 (ELKS/RAB6-interacting/CAST family member 2)
- RBPJ (recombination signal binding protein for immunoglobulin kappa J region)
- FNBP1L (formin binding protein 1 like)
- TMEM123 (transmembrane protein 123)
- JMJD1C (jumonji domain containing 1C)
- RPL5 (ribosomal protein L5)
